Gene set: BRD-K40175214_-666_HEPG2_6.0_h_10.0_um
Species: Homo sapiens
Database: Harmonizome dataset LINCS L1000 CMAP Signatures of Differentially Expressed Genes for Small Molecules
Set type: small molecule perturbation
Association: gene-small molecule associations by differential expression of gene following small molecule perturbation
Measurement: gene expression by L1000 assay

Increased expression (51):
1060P11.3, ALDH1A3, ANKRD10, ANKRD28, AQP3, ATF4, BZW2, CDKN1C, CHIC2, COQ8A, CRK, CSRNP2, DDIT3, DKK1, EDN1, ERBB3, GADD45B, GOLGA8A, GSDME, HBP1, HES1, IGF1R, IRS2, KDM3A, KIF14,
KLF6, KLHL21, LDLR, MAFF, MMP7, MT1E, MXI1, NPC1, NRIP1, OSER1, OXTR, PDLIM5, PLAT, PRAF2, RAB5A, RIOK3, SERPINA3, SERPINE1, SLC7A1, SMAD3, SOX10, TANK, TEX10, TKTL1, TM4SF1,
TXNL4B

Decreased expression (64):
ACKR3, ADA, ADIRF, AKR1C3, ALOX5AP, B3GNT1, C1QA, C1QB, CCND3, CD14, CD163, CD3D, CD74, CDC25A, CKB, COL1A2, COL3A1, CST7, CSTA, CTSC, CXCL10, CXCL9, CYBB, DDX17, DERA,
DPT, ELP1, FAM162A, FCGBP, GBP1, GJA1, GLUL, GSTA1, HBB, IFI27, IGFBP5, IGKC, IGKV1-5, IGL, IGLL3P, ITM2A, JCHAIN, LPAR6, LYZ, MXRA7, NELL2, OLFM4, PCP4, PPP1R3C, PSMB2,
PSMB9, PTGER4, RANBP1, RNASE1, RNF128, RPIA, RRM2, S100A8, S100A9, SST, TPSAB1, TPSB2, TRD, TRDV3
